# POLR1D

Organism: Homo sapiens
Source: CM4AI KOLF21J CRISPRi Gene Perturbation Atlas, Harmonizome

Up-regulated genes (44):
ALKBH8, ARHGEF35, B3GALT4, CACNB1, CCDC169, CENPT, CHMP4C, CNTN1, DGCR6L, DMPK, DUSP18, EBF2, ESRRG, FAM111A, FHAD1, GSTA4, HDAC5, HSCB, HSD11B2, KIF5A, LRP1B, MRPL38, NCAPH2, NEK10, NRL,
PARP2, PLAGL2, RAB3D, RAE1, RBM42, SETD1B, STXBP4, TBC1D19, TGFBR2, TMEM200A, TMEM50B, TMEM92, TOP3A, TWNK, XRRA1, ZDHHC4, ZNF232, ZNF557, ZNF704
